Organism: Homo sapiens
Source: Enrichr library LINCS L1000 Chem Pert
Set type: genes differentially expressed after treatment with a drug or compound
Resource: https://clue.io/

Up-regulated or higher (79):
- ADCY2 (adenylate cyclase 2)
- ADH5 (alcohol dehydrogenase 5 (class III), chi polypeptide)
- ALDH6A1 (aldehyde dehydrogenase 6 family member A1)
- ANXA11 (annexin A11)
- AOX1 (aldehyde oxidase 1)
- AP2S1 (adaptor related protein complex 2 subunit sigma 1)
- APOE (apolipoprotein E)
- ARL4A (ARF like GTPase 4A)
- ASAP2 (ArfGAP with SH3 domain, ankyrin repeat and PH domain 2)
- ASRGL1 (asparaginase and isoaspartyl peptidase 1)
- ATP1B1 (ATPase Na+/K+ transporting subunit beta 1)
- BTBD2 (BTB domain containing 2)
- C2CD5 (C2 calcium dependent domain containing 5)
- CALY (calcyon neuron specific vesicular protein)
- CCDC30 (coiled-coil domain containing 30)
- CCL25 (C-C motif chemokine ligand 25)
- CD320 (CD320 molecule)
- CDH3 (cadherin 3)
- CDHR1 (cadherin related family member 1)
- CEP76 (centrosomal protein 76)
- CPA4 (carboxypeptidase A4)
- CPD (carboxypeptidase D)
- CTNNAL1 (catenin alpha like 1)
- CYP2W1 (cytochrome P450 family 2 subfamily W member 1)
- DCAF10 (DDB1 and CUL4 associated factor 10)
- DNAH9 (dynein axonemal heavy chain 9)
- DOCK6 (dedicator of cytokinesis 6)
- DRD2 (dopamine receptor D2)
- DTNA (dystrobrevin alpha)
- DYNC2LI1 (dynein cytoplasmic 2 light intermediate chain 1)
- EDA (ectodysplasin A)
- EEF1E1 (eukaryotic translation elongation factor 1 epsilon 1)
- EPB41L2 (erythrocyte membrane protein band 4.1 like 2)
- ERLIN1 (ER lipid raft associated 1)
- FBXO9 (F-box protein 9)
- GMNN (geminin DNA replication inhibitor)
- GRID2 (glutamate ionotropic receptor delta type subunit 2)
- GYS1 (glycogen synthase 1)
- HAVCR1 (hepatitis A virus cellular receptor 1)
- HDAC6 (histone deacetylase 6)
- IMPG1 (interphotoreceptor matrix proteoglycan 1)
- ITGA10 (integrin subunit alpha 10)
- ITGB1BP1 (integrin subunit beta 1 binding protein 1)
- JUN (Jun proto-oncogene, AP-1 transcription factor subunit)
- KCNMA1 (potassium calcium-activated channel subfamily M alpha 1)
- KLHL27 (kelch like family member 27)
- LIMCH1 (LIM and calponin homology domains 1)
- LMF2 (lipase maturation factor 2)
- LSM14A (LSM14A mRNA processing body assembly factor)
- MAGOHB (mago homolog B, exon junction complex subunit)
- MAPRE3 (microtubule associated protein RP/EB family member 3)
- MLN (motilin)
- NR0B1 (nuclear receptor subfamily 0 group B member 1)
- NR0B2 (nuclear receptor subfamily 0 group B member 2)
- PDE4DIP (phosphodiesterase 4D interacting protein)
- POLR1HASP (POLR1H antisense, pseudogene)
- PPCDC (phosphopantothenoylcysteine decarboxylase)
- PROM1 (prominin 1)
- PTK2B (protein tyrosine kinase 2 beta)
- RASGRP2 (RAS guanyl releasing protein 2)
- RBM15B (RNA binding motif protein 15B)
- RGS10 (regulator of G protein signaling 10)
- RPAIN (RPA interacting protein)
- RPL18 (ribosomal protein L18)
- SLC27A3 (solute carrier family 27 member 3)
- SNCA (synuclein alpha)
- SYNGR3 (synaptogyrin 3)
- TMEM156 (transmembrane protein 156)
- TNFAIP8 (TNF alpha induced protein 8)
- TNFRSF9 (TNF receptor superfamily member 9)
- TRIM13 (tripartite motif containing 13)
- UBE2C (ubiquitin conjugating enzyme E2 C)
- WNT6 (Wnt family member 6)
- ZNF329 (zinc finger protein 329)
- ZNF839 (zinc finger protein 839)
- ZNF84 (zinc finger protein 84)
- ZNRF4 (zinc and ring finger 4)
- ZP2 (zona pellucida glycoprotein 2)
- ZZEF1 (zinc finger ZZ-type and EF-hand domain containing 1)

Down-regulated or lower (60):
ADAM17, ADAMTS7, AGL, AKAP13, AKT1, AP3S2, APC2, ARHGAP19, ARHGAP22, ASAP3, ATF5, BLNK, BLOC1S1, C19orf53, CCDC33, CCDC81, CDKN2D, CENPM, CENPN, CEP135, COLGALT2, COPZ1, COPZ2, CREBBP, DCAF11,
DCAF6, DCK, DCP1A, DCPS, DDX19A, DHRS2, DIDO1, DPYD, DSCR4, EGFR, EPB41L1, FAM53B, FOXG1, GADD45B, GRN, HADHA, HBS1L, HES1, HESX1, ITGBL1, LHCGR, LYRM1, MAPKAPK5, NRTN, P2RY14,
P2RY2, PREPL, RBCK1, RETREG2, SLCO5A1, SPAG7, TLCD3A, XBP1, ZNF821, ZNF83

Set: CPC002 HA1E 24H-BRD-K32501161-10.0
